# AT7519_HS-578T

Organism: Homo sapiens
Source: Harmonizome dataset Tahoe Therapeutics Tahoe 100M Perturbation Atlas
Set type: drug perturbation
Association: gene-drug perturbation associations by differential expression of gene following drug perturbation
Measurement: gene expression by RNA-seq

AT7519 perturbation in HS-578T cell line (Tahoe Therapeutics)

Increased expression (100):
- FN1 (fibronectin 1)
- VEGFA (vascular endothelial growth factor A)
- PABPC1 (poly(A) binding protein cytoplasmic 1)
- GAPDH (glyceraldehyde-3-phosphate dehydrogenase)
- BNIP3L (BCL2 interacting protein 3 like)
- MYH9 (myosin heavy chain 9)
- CD44 (CD44 molecule (IN blood group))
- FTH1 (ferritin heavy chain 1)
- WWTR1 (WW domain containing transcription regulator 1)
- FNDC3B (fibronectin type III domain containing 3B)
- EEF2 (eukaryotic translation elongation factor 2)
- SPARC (secreted protein acidic and cysteine rich)
- MBNL1 (muscleblind like splicing regulator 1)
- HSP90AA1 (heat shock protein 90 alpha family class A member 1)
- B2M (beta-2-microglobulin)
- AXL (AXL receptor tyrosine kinase)
- POTEF (POTE ankyrin domain family member F)
- HIVEP2 (HIVEP zinc finger 2)
- P4HB (prolyl 4-hydroxylase subunit beta)
- PKM (pyruvate kinase M1/2)
- EDIL3 (EGF like and discoidin domains 3)
- PDLIM5 (PDZ and LIM domain 5)
- LDHA (lactate dehydrogenase A)
- ALCAM (activated leukocyte cell adhesion molecule)
- CALR (calreticulin)
- POSTN (periostin)
- DPYSL3 (dihydropyrimidinase like 3)
- CLIC4 (CLIC family member 4)
- RIGI (RNA sensor RIG-I)
- UBR5 (ubiquitin protein ligase E3 component n-recognin 5)
- MSN (moesin)
- JAG1 (jagged canonical Notch ligand 1)
- CSF1 (colony stimulating factor 1)
- ZBTB38 (zinc finger and BTB domain containing 38)
- HSP90AB1 (heat shock protein 90 alpha family class B member 1)
- ICAM1 (intercellular adhesion molecule 1)
- MACF1 (microtubule actin crosslinking factor 1)
- EXT1 (exostosin glycosyltransferase 1)
- VCL (vinculin)
- STAT1 (signal transducer and activator of transcription 1)
- SP100 (SP100 nuclear body protein)
- ADAM9 (ADAM metallopeptidase domain 9)
- ADAM17 (ADAM metallopeptidase domain 17)
- ITGB1 (integrin subunit beta 1)
- SPTBN1 (spectrin beta, non-erythrocytic 1)
- PFN1 (profilin 1)
- CDH2 (cadherin 2)
- CYB5R3 (cytochrome b5 reductase 3)
- PALLD (palladin, cytoskeletal associated protein)
- VMP1 (vacuole membrane protein 1)
- ITGA2 (integrin subunit alpha 2)
- DSTN (destrin, actin depolymerizing factor)
- IL6ST (interleukin 6 cytokine family signal transducer)
- TOP2A (DNA topoisomerase II alpha)
- TLE4 (TLE family member 4, transcriptional corepressor)
- FLNA (filamin A)
- ASPH (aspartate beta-hydroxylase)
- YBX1 (Y-box binding protein 1)
- MAP4K4 (mitogen-activated protein kinase kinase kinase kinase 4)
- KMT2E (lysine methyltransferase 2E (inactive))
- SMAD3 (SMAD family member 3)
- SCARB2 (scavenger receptor class B member 2)
- EEF1A1 (eukaryotic translation elongation factor 1 alpha 1)
- MYO10 (myosin X)
- PICALM (phosphatidylinositol binding clathrin assembly protein)
- FBXL7 (F-box and leucine rich repeat protein 7)
- HYOU1 (hypoxia up-regulated 1)
- TFG (trafficking from ER to golgi regulator)
- PRKDC (protein kinase, DNA-activated, catalytic subunit)
- MAP1B (microtubule associated protein 1B)
- PDIA6 (protein disulfide isomerase family A member 6)
- FXR1 (FMR1 autosomal homolog 1)
- KPNA4 (karyopherin subunit alpha 4)
- MRTFA (myocardin related transcription factor A)
- TAPBP (TAP binding protein)
- MT1X (metallothionein 1X)
- TNIP1 (TNFAIP3 interacting protein 1)
- INTS6 (integrator complex subunit 6)
- SPOCK1 (SPARC (osteonectin), cwcv and kazal like domains proteoglycan 1)
- ZFAND3 (zinc finger AN1-type containing 3)
- EIF4G1 (eukaryotic translation initiation factor 4 gamma 1)
- ARIH1 (ariadne RBR E3 ubiquitin protein ligase 1)
- EIF2AK2 (eukaryotic translation initiation factor 2 alpha kinase 2)
- UBC (ubiquitin C)
- EIF4G2 (eukaryotic translation initiation factor 4 gamma 2)
- JAK2 (Janus kinase 2)
- H1-0 (H1.0 linker histone)
- ATP2B1 (ATPase plasma membrane Ca2+ transporting 1)
- ANKRD28 (ankyrin repeat domain 28)
- HERPUD1 (homocysteine inducible ER protein with ubiquitin like domain 1)
- TSC22D2 (TSC22 domain family member 2)
- ARRDC3 (arrestin domain containing 3)
- GOLPH3 (golgi phosphoprotein 3)
- HSPD1 (heat shock protein family D (Hsp60) member 1)
- VPS13B (vacuolar protein sorting 13 homolog B)
- ZNF644 (zinc finger protein 644)
- SPAG9 (sperm associated antigen 9)
- NFATC2 (nuclear factor of activated T cells 2)
- BRD2 (bromodomain containing 2)
- IFI44L (interferon induced protein 44 like)

Decreased expression (100):
- IGFBP3 (insulin like growth factor binding protein 3)
- COL1A1 (collagen type I alpha 1 chain)
- VIM (vimentin)
- IER3 (immediate early response 3)
- TGFBI (transforming growth factor beta induced)
- TIMP3 (TIMP metallopeptidase inhibitor 3)
- COL1A2 (collagen type I alpha 2 chain)
- NDRG1 (N-myc downstream regulated 1)
- TMSB10 (thymosin beta 10)
- ADAMTS6 (ADAM metallopeptidase with thrombospondin type 1 motif 6)
- TPT1 (tumor protein, translationally-controlled 1)
- CXCL8 (C-X-C motif chemokine ligand 8)
- TMEM158 (transmembrane protein 158)
- TPM4 (tropomyosin 4)
- CDH13 (cadherin 13)
- CAVIN1 (caveolae associated protein 1)
- LOXL2 (lysyl oxidase like 2)
- F3 (coagulation factor III, tissue factor)
- HSP90B1 (heat shock protein 90 beta family member 1)
- SERPINE1 (serpin family E member 1)
- RPL35A (ribosomal protein L35a)
- RPS8 (ribosomal protein S8)
- SEMA5A (semaphorin 5A)
- LOX (lysyl oxidase)
- PDE10A (phosphodiesterase 10A)
- RPL37A (ribosomal protein L37a)
- VCAN (versican)
- STC1 (stanniocalcin 1)
- HSPA5 (heat shock protein family A (Hsp70) member 5)
- HLA-B (major histocompatibility complex, class I, B)
- PTMA (prothymosin alpha)
- EIF1 (eukaryotic translation initiation factor 1)
- TM4SF1 (transmembrane 4 L six family member 1)
- ABI3BP (ABI family member 3 binding protein)
- GNAS (GNAS complex locus)
- RRBP1 (ribosome binding protein 1)
- ABCA1 (ATP binding cassette subfamily A member 1)
- TMEM165 (transmembrane protein 165)
- SUPT3H (SPT3 homolog, SAGA and STAGA complex component)
- WSB1 (WD repeat and SOCS box containing 1)
- ZMYND8 (zinc finger MYND-type containing 8)
- ADM (adrenomedullin)
- FBN1 (fibrillin 1)
- CADM1 (cell adhesion molecule 1)
- LRRFIP1 (LRR binding FLII interacting protein 1)
- FTL (ferritin light chain)
- LIMS1 (LIM zinc finger domain containing 1)
- RPS6 (ribosomal protein S6)
- P4HA2 (prolyl 4-hydroxylase subunit alpha 2)
- COL5A1 (collagen type V alpha 1 chain)
- BNC2 (basonuclin zinc finger protein 2)
- KLF7 (KLF transcription factor 7)
- LAMB3 (laminin subunit beta 3)
- RPS12 (ribosomal protein S12)
- TRPS1 (transcriptional repressor GATA binding 1)
- TTC3 (tetratricopeptide repeat domain 3)
- GFPT1 (glutamine--fructose-6-phosphate transaminase 1)
- NALF1 (NALCN channel auxiliary factor 1)
- RTN4 (reticulon 4)
- MTDH (metadherin)
- RPS27A (ribosomal protein S27a)
- COL6A2 (collagen type VI alpha 2 chain)
- DPYD (dihydropyrimidine dehydrogenase)
- RPL31 (ribosomal protein L31)
- CLMP (CXADR like cell adhesion molecule)
- S100A6 (S100 calcium binding protein A6)
- KPNB1 (karyopherin subunit beta 1)
- RPL11 (ribosomal protein L11)
- RPL37 (ribosomal protein L37)
- ANO10 (anoctamin 10)
- GOLGA4 (golgin A4)
- SERPINE2 (serpin family E member 2)
- GJA1 (gap junction protein alpha 1)
- RPL38 (ribosomal protein L38)
- IARS1 (isoleucyl-tRNA synthetase 1)
- ARL4C (ARF like GTPase 4C)
- RPS24 (ribosomal protein S24)
- MT2A (metallothionein 2A)
- UGDH (UDP-glucose 6-dehydrogenase)
- CD109 (CD109 molecule)
- PAG1 (phosphoprotein membrane anchor with glycosphingolipid microdomains 1)
- FGFR1 (fibroblast growth factor receptor 1)
- S100A10 (S100 calcium binding protein A10)
- S100A9 (S100 calcium binding protein A9)
- RPL26 (ribosomal protein L26)
- RPLP2 (ribosomal protein lateral stalk subunit P2)
- SLC25A37 (solute carrier family 25 member 37)
- OGA (O-GlcNAcase)
- PGK1 (phosphoglycerate kinase 1)
- BIRC6 (baculoviral IAP repeat containing 6)
- DOCK5 (dedicator of cytokinesis 5)
- RPLP1 (ribosomal protein lateral stalk subunit P1)
- FBXO32 (F-box protein 32)
- RNF168 (ring finger protein 168)
- RPL13A (ribosomal protein L13a)
- RPL34 (ribosomal protein L34)
- MYL12A (myosin light chain 12A)
- RPS3 (ribosomal protein S3)
- ACTG1 (actin gamma 1)
- HM13 (histocompatibility minor 13)
